# CPC002 HCC515 24H-BRD-K78294846-10.0

Organism: Homo sapiens
Source: Enrichr library LINCS L1000 Chem Pert
Set type: genes differentially expressed after treatment with a drug or compound
Resource: https://clue.io/

Up-regulated or higher (27):
FBLN1, FRS2, ELP4, HARS1, CCDC40, ATXN2L, ATP2C1, SLC22A1, CENPM, SRGN, GCAT, ATIC, CASP6, SOX11, DYNLL1, ARPC4, DHDDS, ATF4, GNA15, IKBKB, HESX1, CREBBP, RETREG2, BAG4, AMDHD2,
CLN8, CGREF1

Down-regulated or lower (61):
- AAK1 (AP2 associated kinase 1)
- ADD3 (adducin 3)
- ANAPC5 (anaphase promoting complex subunit 5)
- AP3S2 (adaptor related protein complex 3 subunit sigma 2)
- BIRC3 (baculoviral IAP repeat containing 3)
- BRD3OS (BRD3 opposite strand)
- CALU (calumenin)
- CAST (calpastatin)
- CCDC30 (coiled-coil domain containing 30)
- CDC14B (cell division cycle 14B)
- CDH6 (cadherin 6)
- COPS7B (COP9 signalosome subunit 7B)
- COPS8 (COP9 signalosome subunit 8)
- COX7A2 (cytochrome c oxidase subunit 7A2)
- CTSS (cathepsin S)
- CTSZ (cathepsin Z)
- CUL9 (cullin 9)
- DECR2 (2,4-dienoyl-CoA reductase 2)
- ENPP1 (ectonucleotide pyrophosphatase/phosphodiesterase 1)
- EPS8 (EGFR pathway substrate 8, signaling adaptor)
- EXOSC4 (exosome component 4)
- GABPB1 (GA binding protein transcription factor subunit beta 1)
- GAPDH (glyceraldehyde-3-phosphate dehydrogenase)
- GNAI3 (G protein subunit alpha i3)
- GNPAT (glyceronephosphate O-acyltransferase)
- HMOX1 (heme oxygenase 1)
- HUNK (hormonally up-regulated Neu-associated kinase)
- HUS1 (HUS1 checkpoint clamp component)
- IKZF1 (IKAROS family zinc finger 1)
- INPP5B (inositol polyphosphate-5-phosphatase B)
- INTS9 (integrator complex subunit 9)
- ITGA8 (integrin subunit alpha 8)
- KAT7 (lysine acetyltransferase 7)
- KCNJ12 (potassium inwardly rectifying channel subfamily J member 12)
- KCNK5 (potassium two pore domain channel subfamily K member 5)
- KHDRBS3 (KH RNA binding domain containing, signal transduction associated 3)
- L1CAM (L1 cell adhesion molecule)
- LAMB4 (laminin subunit beta 4)
- LHCGR (luteinizing hormone/choriogonadotropin receptor)
- MVB12B (multivesicular body subunit 12B)
- NOX4 (NADPH oxidase 4)
- NPBWR2 (neuropeptides B and W receptor 2)
- NPM1 (nucleophosmin 1)
- NPY (neuropeptide Y)
- NR0B1 (nuclear receptor subfamily 0 group B member 1)
- NR0B2 (nuclear receptor subfamily 0 group B member 2)
- NRG1 (neuregulin 1)
- ODAD2 (outer dynein arm docking complex subunit 2)
- OGT (O-linked N-acetylglucosamine (GlcNAc) transferase)
- PAH (phenylalanine hydroxylase)
- PCNA (proliferating cell nuclear antigen)
- PMP22 (peripheral myelin protein 22)
- PMS2P5 (PMS1 homolog 2, mismatch repair system component pseudogene 5)
- PRPF18 (pre-mRNA processing factor 18)
- PRY (PTPN13 like Y-linked)
- SLC27A3 (solute carrier family 27 member 3)
- TBC1D1 (TBC1 domain family member 1)
- TJAP1 (tight junction associated protein 1)
- YME1L1 (YME1 like 1 ATPase)
- YRDC (yrdC N6-threonylcarbamoyltransferase domain containing)
- ZNF10 (zinc finger protein 10)
